# AC-40-DU58_1uM

Organism: Homo sapiens
Source: Harmonizome dataset NIBR DRUG-seq U2OS MoA Box Gene Expression Profiles
Set type: drug perturbation
Association: gene-drug perturbation associations by differential expression of gene following drug perturbation
Measurement: gene expression by RNA-seq

Dose=1uM, ethyl 2-amino-7-hydroxy-4-(pyridin-3-yl)-4H-chromene-3-carboxylate, Known LNPEP targeting LNPEP (Novartis, 655457)

Increased expression (8):
- HSPB1 (heat shock protein family B (small) member 1)
- APRT (adenine phosphoribosyltransferase)
- LOC112694756 (uncharaterized LOC112694756)
- CST3 (cystatin C)
- CSNK2B (casein kinase 2 beta)
- RHOG (ras homolog family member G)
- PRAF2 (PRA1 domain family member 2)
- RPL18A (ribosomal protein L18a)

Decreased expression (9):
- RPL11 (ribosomal protein L11)
- NFKBIA (NFKB inhibitor alpha)
- RPS14 (ribosomal protein S14)
- RXYLT1 (ribitol xylosyltransferase 1)
- MAGEA1 (MAGE family member A1)
- UBE2T (ubiquitin conjugating enzyme E2 T)
- KRT10 (keratin 10)
- AK8 (adenylate kinase 8)
- NOP53 (NOP53 ribosome biogenesis factor)

Link: https://pubchem.ncbi.nlm.nih.gov/compound/655457
